LRRC26
Homo sapiens, Harmonizome dataset CM4AI KOLF21J CRISPRi Gene Perturbation Atlas

leucine rich repeat containing 26.  (NCBI Entrez Gene Database, 389816)

Set type: gene perturbation
Association: gene-gene perturbation associations by differential expression of gene A following perturbation of gene B
Measurement: gene expression by RNA-seq

Increased expression (226):
C8orf48 PTGFR CXCL1 ARSI DRP2 TDRD9 UBA7 CA14 RGPD1 OXCT2 BIRC3 OTUD6A PTAFR CCL5 CD300A SIGLEC9 NNT NFAM1 C19orf67 KCNRG HCRTR2 CPB1 DPPA3 PITX2 MNX1
DCST1 APOA1 MYOZ2 OXER1 RAB7B SLC38A11 GREM1 CYSRT1 ACRBP PLK5 CCDC38 ADAT3 LRRC66 CRYGB IL2RB MYL4 LOC107986837 TECTB GREM2 SPMAP2L IMPG1 ARMCX5-GPRASP2 HTR3E ABCB11 FAM131C
OOSP1 C9 MYH15 C1orf162 RD3 GOLGA6L10 SPMIP10 CIMAP2 LOC122526780 STPG3 CCDC197 CCDC187 RAG2 YIPF7 ADGRG3 CLIP4 VIT OR52A5 CELF3 BTK ZEB2 PDIA2 CYB561D1 HGD HORMAD2
SCARB1 BTN1A1 SCN2B PTPRQ PRB4 RAET1E TAOK1 GPR6 NDRG1 INHBC NPAP1 OR52H1 UMOD DNAJB7 SPHKAP SUPT20HL1 CRYBB3 SEL1L2 CXCR4 CYSLTR1 SYT5 SCML4 PRM1 OR56A3 LOXHD1
MEPE TP53AIP1 LGALS12 GAL3ST2 ACOX2 ITGBL1 MYF6 SIGLEC11 SLC6A17 SULT2A1 CHRNA6 LHX9 PTPN22 ITGA11 RIPPLY2 CD200R1 DAPL1 NT5C1B KLK6 PCDHA11 CCDC27 CRHR1 LYPD5 FOXE3 NUPR1
KCNN4 ISL2 CHI3L2 KRT17 NELL1 NPAS4 HMGB1 GOLGA8M LRRC24 GPBAR1 CLCA4 ITPKA VMO1 CETP GRAPL C10orf90 CHST5 CLCF1 MMP3 NUTM2B PSMB4 POTEF SLC36A2 CD177 KIF4B
MT1M HSPB2 ZMYND15 GNG8 ACSS1 PTPN4 SLC1A2 DBT NCOR2 PSMA7 GTF3A ACOT13 DRC3 NT5C3A CLCN4 RRH CYGB EMCN FNDC4 MPPED2 HEATR4 ACP3 TMEM272 PTPN12 SPRYD7
SPPL2B SRPRA ADAMTS17 SEH1L NRDC ASMTL SLC25A18 PTCH1 OSBP RNASE1 RNF180 COL4A1 A3GALT2 MSL3 RPRD2 CNIH1 CCDC68 ANAPC10 RAB3IP IFIT5 MGAT5B ERI3 ECRG4 ZDHHC13 GATB
ZNF652 TBX6 RAMACL PCDHB15 SLC16A6 TNN NPY DDX47 RBPJL LEKR1 COL28A1 BLOC1S5 ARL8A ETFB FSTL1 EML2 PAQR5 NSD1 SLC25A12 THUMPD2 CBFA2T2 MAGT1 MED27 CREB3L4 ANKFY1
RHEB

Decreased expression (111):
FABP3, HCFC2, FAM24B, MEDAG, LCN15, EPHB6, MROH6, RNASEH1, HYKK, DNAAF19, TAS2R30, GPR39, SSPN, CCDC160, APOBEC3B, C2CD4C, IL11RA, FAM186B, ADAM12, SPMIP3, FAM43A, HSPB6, GPNMB, OR2A14, IQCN,
HPCA, BBS5, GPR179, SAMD15, SHC4, DCAF4L1, PDCD1LG2, SMIM17, OR2AG2, KLHDC8A, F5, COL8A2, GABRR2, TMED6, SLC47A2, SV2B, C4orf50, TSKS, SIRT4, ABHD11, MRPL42, RGS14, PPARGC1A, SLC19A1, RPS25,
TMEM200B, ALOX12, PGAM1, ADM5, H4C2, ELAVL3, GCNT7, TTC5, INO80E, SPRED1, STK31, SDR42E2, YAP1, ZNF614, DTL, ARFGEF1, RACGAP1, ANAPC4, PDE5A, CEP295, COL4A5, THAP12, CCDC12, UBTD1, PKN3,
SLC16A7, ITGAE, TMEM74B, VWF, SERPINF2, ZNF561, MOGS, GPR37, TMEM185A, TRMT6, RAB3B, CAPG, LOC124904942, TAFA1, XG, SLC61A1, HTR3A, NDOR1, SPG21, ZNF414, ENDOD1, DHX40, ORAI1, MLKL, CASP2,
GMPS, YBX3, DGAT1, MITF, COPS8, HIF3A, EIF3H, PDZD7, RIBC2, CORO7, RAB10
